Set: PDS5B
Species: Homo sapiens
Database: Harmonizome dataset LINCS L1000 CMAP CRISPR Knockout Consensus Signatures
Description: PDS5 cohesin associated factor B. This gene encodes a protein that interacts with the conserved protein complex termed cohesion. The cohesion complex holds together sister chromatids and facilitates accurate chromosome segregation during mitosis and meiosis. This protein is also a negative regulator of cell proliferation and may be a tumor-suppressor gene. [provided by RefSeq, May 2010] (NCBI Entrez Gene Database, 23047)
Link: https://ncbi.nlm.nih.gov/gene/23047
Set type: gene perturbation
Association: gene-gene associations by differential expression of gene A following perturbation of gene B
Measurement: gene expression by L1000 assay

Increased expression (250):
SPP1, TSPAN6, ZNF586, MARCKS, TMT1A, MAFB, ACAT2, EPHA3, SDC2, ZNF91, TARBP1, STC1, RPS4Y1, LTF, PEX11A, TXNIP, GATA3, AZGP1, GLUL, PDGFA, CHIC2, PRR15L, MYLK, FABP7, TLR4,
NPIPB3, TBC1D9, MGP, SERPINA5, ABCG2, SST, KLF2, ITGA6, TFF1, NPRL2, SERPINA1, BACE2, ANXA10, PHLDA1, SNAI2, FGF13, REG1A, PITX3, MYBPC1, HP, RFX5, CEBPD, LYZ, MB, SELENOP,
SERPINA3, MMP9, CXCL13, BTG1, INSIG1, INPP4B, ENPP1, TCN1, PTPRF, GPRC5B, CA12, VEGFA, GNG11, IDI1, NES, AHNAK, TNNT1, CCNG2, PDE10A, AKR1C3, PUF60, MSMO1, GALNT3, PLOD2, HBB,
TCF7, ACTA1, SEPTIN10, FABP4, PDZK1IP1, TBX3, CCR7, CXCL14, PLEKHJ1, CNN3, DYNC1LI2, CRABP2, S100A10, SGCB, NRIP1, EIF5A, NR1D2, LPAR6, APOC1, TBX2, BIN1, MS4A1, CLC, COL9A3, FCGRT,
LGALS4, RHOB, IGFBP2, APOA1, CASP10, SASH1, VCAM1, CPE, EIF1AY, CRYBG1, CTTN, SCRN1, SLN, RNF167, RNASE3, PELI1, COLEC12, PFN2, CSF2RB, ANGPT2, NDRG1, CD40, TNFRSF21, TLE1, IL6ST,
KRT19, PXN, DUOX2, PGF, BCL2, TSKU, INPP1, PLAT, LYN, RNASET2, DLK1, HACL2, SELL, ASXL2, OLFM4, PHYH, ALB, RNASE2, KDM5D, KRT20, COL5A1, GUSBP3, CLDN7, KCTD12, TMEM176B,
ZNF264, PLPP3, APOB, PDZK1, GPX3, HMGCS1, BEX3, DNMBP, PTK6, MT1M, RHCG, VASH2, TCL1A, FBN2, VWF, A2M, CX3CL1, CFD, PGM1, SH3BP5, TMEM176A, LTB, MIA, TBC1D4, POLR2D,
ALDOB, RARRES1, MYL1, FGB, RUBCNL, DDX3Y, PPARD, RNF128, YWHAE, CYP51A1, POP5, FCRL2, RFC2, TFPI, EREG, CXCL12, SELENBP1, DHRS2, MCAM, FABP1, F3, DMBT1, NUDT4, RXRA, SH2B3,
CLDN5, HAUS2, ANXA9, VNN1, TJP1, NDP, CAMK2N1, KAT6B, JADE2, TOX3, LDB2, MARCKSL1, FGG, TGFBR3, EFNB2, NOSIP, COXFA4L2, NELL2, CHST2, SRPX2, TTN, FDFT1, SLC7A7, SLC6A8, DDIT4,
RGS2, OSBPL10, BANK1, GNLY, PRR7, HOXC6, CX3CR1, DEFA5, CDK14, PKIA, NHS, PGGHG, ANPEP, EPHX1, VOPP1, TFF3, MAGI2, PDCD4, UGCG, ZBTB38, MBL2, AOC1, RELB, KYNU, FMO5

Decreased expression (250):
ISG15, MX1, LGALS3BP, SFN, IFIT1, H2BC12, H2BC5, IFITM1, IL1B, HDGFL3, SNAP25, PKP1, IFI6, IFI44L, SCGB2A1, TUBA1A, PTGIS, SPRR1B, GNAI1, PLSCR1, CD320, KIF5C, SQOR, SYT1, TES,
AQP3, MICB, RCAN2, SLC37A4, ARID4A, EGFR, OAS1, P4HA2, SCGB1D2, UCHL1, KIF14, MN1, CCND1, FASTKD5, STAT1, CDC20, MEN1, SFRP4, IFI27, MMP2, CEBPA, PERP, BST2, GRIA2, TRIM2,
CRELD2, C1S, IFI44, ZNF281, NT5E, NPR3, RSAD2, ODC1, COCH, DUSP4, QSOX1, IFIT3, SEMA3C, FXYD3, DSC2, AHNAK2, UPK1B, ATF5, SCG5, MYOF, ADO, OAS2, F2RL1, MUC16, H1-2,
ZIC1, KRT5, KRT17, TUBA4A, MOK, GRB14, ST6GALNAC2, STK38L, JUP, KAZN, C3, IFIH1, PRAME, GPR37, SERPINB7, CDH3, PPL, SOAT1, BID, ZNF185, INTS13, ABCC4, ST3GAL5, PRODH, IGF2BP3,
MIR22HG, SPRR2B, XK, NUP85, MOSPD1, S100A2, NBL1, CXCL8, AHR, CDC37L1, MFAP5, PYROXD1, SEL1L, RAD51C, MYO5C, JCHAIN, DNAJC6, XPNPEP1, BAALC, PARP12, PRPF4, ERGIC2, ZCCHC2, MEIS2, DNAJA1,
CCN5, S100A8, SPRR1A, VCAN, SNAPC1, HOPX, TRIM22, FBLN1, ADH1B, CLPX, ST18, LIMK2, BAG2, PLCB4, TMX4, HSD11B1, BMAL2, MSLN, VPS13C, HSPA13, PSMB8, LAMP3, PSIP1, TUBB3, C2CD5,
CPM, SLC16A4, SOCS2, ZDHHC11, TPPP3, HSPA4L, RGS20, DENND2D, CHGB, RFK, ABHD3, STMN2, MGLL, AKT3, INSL4, XAF1, RTCA, DPP8, ETNK1, ESF1, AASDHPPT, GLIPR1, FGF9, BDNF, UBAP2,
PTP4A1, CASP7, GREM1, KRT16, BIK, CMAS, CDKN2C, EPN2, INAVA, KLF10, JAK1, NPY, GHR, AHI1, TYMP, CLEC11A, OAS3, POSTN, GALNT7, SAP30, ABCG1, MCOLN1, PROS1, CNOT4, IFI30,
IRF9, IDS, CD55, H2BC9, RANBP6, RIGI, HERC6, AGTPBP1, TRIM37, SERPINE2, DDX60, CCL2, IFITM2, H2AC6, TACC1, NEFH, MELK, CD52, COL5A2, SLC39A8, KCNK3, ARL5A, LRRC8D, RAB33A, MTERF3,
LY6E, FGFR3, CLDN1, LEPROTL1, ETS2, WASF1, TRIM29, CHMP4A, PNMA8A, PMAIP1, CCK, TLK2, PTPN3, MEF2A, BASP1, PDXK, TYRP1, H2AC25, PMEL, LLGL2, RASSF2, CDR2L, CA2, CYP27B1, PUM3
